Set: CCM2
Organism: Homo sapiens
Source: Harmonizome dataset CM4AI KOLF21J CRISPRi Gene Perturbation Atlas
Set type: gene perturbation
Association: gene-gene perturbation associations by differential expression of gene A following perturbation of gene B
Measurement: gene expression by RNA-seq
cerebral cavernous malformation 2. This gene encodes a scaffold protein that functions in the stress-activated p38 Mitogen-activated protein kinase (MAPK) signaling cascade. The protein interacts with SMAD specific E3 ubiquitin protein ligase 1 (also known as SMURF1) via a phosphotyrosine binding domain to promote RhoA degradation. The protein is required for normal cytoskeletal structure, cell-cell interactions, and lumen formation in endothelial cells. Mutations in this gene result in cerebral cavernous malformations. Multiple transcript variants encoding different isoforms have been found for this gene.[provided by RefSeq, Nov 2009] (NCBI Entrez Gene Database, 83605)

Increased expression (259):
VMAC, CIROZ, GFY, LCN15, COLEC10, CSDC2, SOSTDC1, DAW1, HSF5, BRDT, BRINP2, MLANA, WDR93, CRYBA1, SUSD2, ACHE, GLDN, CACNA2D4, TMEM45B, CFAP73, LYG1, IDUA, ATG9B, CHCT1, ADGRF3,
BMP8B, CNTNAP4, SNPH, AADACL3, SCGN, PEAR1, SCG2, SCN2B, OSR2, CDNF, NXPH3, ESR1, CCL5, ARHGEF15, GABRA4, ALOX15, ANKRD34A, ZSCAN22, SPON2, RTP2, UPP2, TLDC2, RNASE9, IL23R, GPR78,
FAM81B, OR5A1, RASGRF1, PITX1, NMUR2, MISP3, MS4A15, CCDC87, BRICD5, CRYGN, OXT, MYO1A, TMC3, OVCH2, CHRNB2, MPP4, CD38, ZNF491, PRB2, SLC7A13, RAG2, ST6GALNAC2, PLN, POM121L2, SPRR2F,
SLC2A7, SMPX, WNT16, RASD1, LY6H, STING1, EPOP, SPMIP9, CIMIP4, DNAAF19, EXOC1L, NOTCH2NLB, C8orf90, H3C13, PVALEF, H3C3, JAML, PLAAT4, GATA3, LGSN, MAP1LC3C, OASL, CES3, P2RY8, KLHL35,
AKAP4, OR5P3, TMPRSS11A, LAPTM5, SOX1, ASB15, ARL5C, FAM43B, ZAR1L, ARMC12, SAMD15, HIVEP3, PTH, CDK5R2, TBX6, MIP, ZNF575, OLAH, HPR, VTN, MS4A7, B4GALNT2, TNR, EFCAB3, CLDN34,
ZNF541, LRTM2, DQX1, PRTN3, IGFBP7, SOWAHA, KCNK2, CTF1, FNDC9, BAIAP3, GP1BB, APOF, EFCC1, BCL2A1, ADGRA1, HCLS1, PLA1A, PCDHA13, ZNF841, PRPH, DRD2, ENTPD2, FIBIN, HUS1B, SPATA9,
ITGB7, CRYBA4, CDHR5, CYP1A1, AMN, ANKRD53, KCNS1, MYADML2, NBPF8, APOA1, TEX36, EIF3CL, LY6G5C, IL10RA, MLC1, GLT6D1, KAZALD1, CHRM4, GABRG1, GREM2, ZC3H11B, PSTPIP1, ITGAL, ASCL2, STOML3,
RIIAD1, SPDYE2B, PADI4, SLITRK3, STRC, CHRFAM7A, GPRC6A, DHH, ADAM12, OTP, ABLIM3, HSPB9, TMSB10, GPR50, C10orf105, SYT5, ZNF831, TBC1D28, GPSM2, ZNF181, TTC29, LACC1, HLA-DRB1, ARSL, ZNF221,
STEEP1, SARS2, DHCR24, PREP, CAPNS1, PDE3B, FAS, SETDB2, FANCB, ABI3, KIFC2, KYNU, SLC35A2, SLITRK5, GABRD, HOOK2, DAPK1, KLKB1, MYL12B, SEC61A2, ZNF326, SIPA1, MAPK15, OPRK1, TCTN1,
RASGEF1B, MPPED2, SMYD2, CXCL5, PHF20, ZHX3, SYT14, TC2N, NCOA7, CABYR, GABBR1, TBPL1, METTL13, SUSD1, MGAT1, SLC38A7, TACC1, RAD18, COL14A1, TRIP12, DDX19B, PRRG3, LRFN3, WDSUB1, NXF1,
PCSK7, ZNF684, CLDND1, VGF, PHF8, MAPK1, SMAD1, SPATA12, KDM3A

Decreased expression (134):
TBC1D10A, ZNF222, NOMO2, GSG1L, TMEM255B, RAB30, SPINT4, LANCL3, RUFY4, PPP1R3C, TMEM191C, CNTFR, GPR34, DISP2, ZNF524, F13A1, SERPIND1, STK32A, CAMK1G, RPH3AL, NOXA1, MICAL2, SRSF2, IL11RA, LYST,
CYB561D1, DRICH1, FCRL5, TRIM72, TMEM82, GPAT2, C22orf15, CDH15, TCP11L2, SCUBE3, PCDHAC1, TNN, ABCB1, RTBDN, INSYN1, TDRD12, LOC124906010, ART3, DRC2, CCM2, NAP1L1, CCDC120, MSANTD4, TRIP11, KCNMA1,
SLC71A2, ZNF382, MLKL, SERTAD1, PCDHA4, NEO1, SCTR, MAN2A2, H3C8, DDX52, ZDHHC9, SMURF1, GSE1, PRPS2, DENND2B, TMEM141, SETDB1, OTUD5, TNFRSF8, SNRPE, CDCA7L, DDT, TMEM60, SLC13A4, ACSL1,
PDIK1L, PBXIP1, CHAMP1, ZBED8, NDUFA2, RPL35, PUM1, ALOX12B, TM2D3, ZNF616, CHCHD7, ZNF438, TMLHE, ZNF630, HNF4G, KARS1, NUS1, PLP2, RPS14, FKBP2, ZNF226, PKD1L3, TBKBP1, RPS26, CLINT1,
ATRX, TENM4, KMT2B, ZWINT, EIF2S2, RGS17, PDRG1, MRPL42, NDUFA11, CDYL2, NFE2L1, STIM2, RASL11B, IGSF9, RBMXL1, ZNF730, SGIP1, GPA33, ANKRD11, TMEM50B, SORCS1, TIGD1, CELSR3, THUMPD2, NIT1,
SELENOI, CACNA1C, SNRNP200, GLMN, ETNK2, CCNA2, ZNF75D, TCEAL3, CDK12
